Organism: Mus musculus
Source: KnockTF
Method: differential expression after knockdown or knockout of a transcription factor or cofactor; direction is not given

Most changed genes, in the source's order (200):
Rab15, Mmp10, Ndrg1, Zbtb8b, Cxcl1, Ankrd37, Sprr2k, Antxr2, Kdelr3, Sprr1a, 2410006H16Rik, Stbd1, Trib3, Angptl4, Slc24a3, Foxo1, Rerg, Adamtsl5, Ampd3, Vldlr, Rrbp1, Foxc1, 4930555G01Rik, Pip4k2c, Prickle1,
H2-M3, Ccnd2, Ca12, Zfand2a, Bdh2, Socs2, Pak3, Impact, Pmvk, Ddit4, Trappc6a, Serpinb6b, Camk2n1, Lpl, Serpinh1, Tmem45a, Nbl1, Thsd7a, Akr1b1, Slco4a1, Eif1b, Ogn, Gpx7, Abtb3, Npr2,
Tomm6, Snx11, Ccl5, Tinagl1, Tatdn2, Eif2s2, Exoc8, Guca1a, Mt1, Zkscan17, Ccdc80, Gadd45g, Sema7a, Hdac7, Taf1d, Rgma, Slc2a1, Ddit3, Ly6a, Dcakd, Lgr6, Col1a2, Galk1, Nav1, Fzd2,
Gata3, Cdc42ep2, Il1rl1, Sgk2, Sec61b, Omd, Maged2, Copz2, Plau, Pdk3, Spink2, Unc13a, Pnpo, Papss2, Fus, Cdkn2b, Hebp1, Kprp, Irak2, Eno2, Acsbg1, Ly6c1, Gpnmb, Plod2, Serf2,
S100a4, Prrc1, Idh1, Gstm5, Edn1, Phpt1, Araf, Cobll1, Adrb2, C2cd2l, Cav1, Pon2, Vps53, Adamts2, Sra1, Plxnb2, Upp1, Man2a1, Tap2, Qtman, Nupr1, Tbc1d2, Fstl1, Fads1, Garnl3,
Emb, Ass1, Scd2, Ppt1, Znhit2, Aldh18a1, Hmcn1, Col4a1, Sec61g, Sparc, Chac1, P4ha2, Nnmt, Stard5, Mib2, Tle6, Fkbp11, Gas7, Gstm2, Atp5f1d, Steap2, Plekha2, Slk, Slc6a9, Slc1a4,
Prelid2, Rpl22l1, Frrs1, Nudt8, Pdk4, Lhfpl2, Gmppa, Cldn12, Gbp2, Nicol1, Pgm2, Dpp7, Actg2, Slc40a1, Rras, Pdgfrl, Idh2, H6pd, Rnaseh2c, Ankzf1, Thbs2, Defb25, Pip5k1a, 2310009B15Rik, Marcks,
Traf2, Arhgap22, Cxcl12, Irs2, Wdr77, Meis2, Ank, Slc66a3, Rps15, Pard6a, 3110040N11Rik, Cdsn, Glce, Pafah1b3, Mettl9, Igsf9, Rnd3, Enpp4, Trp53inp2, Gstm1, Mns1, Tnfaip3, Fam162a, Bnip3l, Acot1

Perturbed factor: Gata4 (DataSet_11_050)
